Set: Altretamine_COLO 205
Species: Homo sapiens
Database: Harmonizome dataset Tahoe Therapeutics Tahoe 100M Perturbation Atlas
Description: Altretamine perturbation in COLO 205 cell line (Tahoe Therapeutics)
Set type: drug perturbation
Association: gene-drug perturbation associations by differential expression of gene following drug perturbation
Measurement: gene expression by RNA-seq

Increased expression (100):
DSCAM CYP3A5 MBNL2 SPTBN1 PHF3 LRCH1 DNAJC15 BTBD9 LMO7 GBE1 ERRFI1 FNDC3A P4HA1 LPP N4BP2L2 ARHGAP26 ATXN1 ERBIN VPS13B ASPH UBAC2 RALGAPA2 DSPP CCNL1 ARGLU1
NEBL CTNND1 IGF1R TSC22D2 FNIP1 COG6 PTK2 TENT2 TMED2 VMP1 KMT2C AFF1 FAT1 MYO5B MGAT5 MLPH TRIO HELZ KDM4C SLC2A1 ARRDC3 SMAD3 DDX17 MYH9 ZBTB20
DST TSC22D1 TUFT1 GFPT1 KIF16B MCTP2 OGT LRRC1 BICRAL UBR2 ANO6 ST14 VEGFA PHC3 UTY KDM6A EHF RNF43 SPRED1 ARHGAP32 SF3B1 SBF2 BCLAF1 SREK1 GRK3
FHIP1A SUCO MON2 SPATS2L ESRP1 XRN1 AGAP1 FNDC3B B4GALT5 ERCC5 UBL3 COPA PADI1 VPS13C DHRS3 EFNB2 CEMIP2 RABGAP1 LRBA RBM26 SNX13 USP49 HYOU1 NDRG1 ERP44

Decreased expression (100):
TPT1, PTMA, GAPDH, B2M, HSPA5, HLA-B, LCN2, TMSB10, FTL, EPSTI1, IFI27, LYZ, MT2A, RPL35A, RPL23, RPS6, IFI6, EGR1, RPS8, RPL34, JUN, SCD, RNF213, HLA-C, ZKSCAN1,
HLA-E, SLC38A1, LOC112694756, CHST11, GNAS, RPS24, RPLP1, LOC102724023, RPL19, HLA-A, CANX, SYNE2, RPL26, RPL7L1, H1-0, XAF1, RPL37A, GCLC, RPS19, EPCAM, RAB7A, RPL31, EIF1, HSP90AA1, SPATA13,
VDAC1, KRT19, MUC20, RPL11, RIGI, RPS29, S100A6, IFITM3, RPL12, S100A9, WSB1, RACK1, VIM, MT1X, CSTB, RPS27, TPI1, C6orf132, TM4SF1, AREG, MX2, SERF2, PDIA3, IFIT3, BPTF,
LY6E, TAX1BP1, H3-3B, RPL37, SP100, RPS13, PERP, RPS27A, RPL30, ANXA2, PRRC2C, PLA2G2A, RPL18, UQCRB, RPL9, S100P, CBX3, RPL36A, NUCKS1, ZNF609, ARL6IP1, SLC7A1, POMP, RPLP2, ARIH1
